Gene set: SPOCK2
Species: Homo sapiens
Database: Harmonizome dataset LINCS L1000 CMAP CRISPR Knockout Consensus Signatures
Description: sparc/osteonectin, cwcv and kazal-like domains proteoglycan (testican) 2. This gene encodes a protein which binds with glycosaminoglycans to form part of the extracellular matrix. The protein contains thyroglobulin type-1, follistatin-like, and calcium-binding domains, and has glycosaminoglycan attachment sites in the acidic C-terminal region. Three alternatively spliced transcript variants that encode different protein isoforms have been described for this gene. [provided by RefSeq, Oct 2011] (NCBI Entrez Gene Database, 9806)
Link: https://ncbi.nlm.nih.gov/gene/9806
Set type: gene perturbation
Association: gene-gene associations by differential expression of gene A following perturbation of gene B
Measurement: gene expression by L1000 assay

Increased expression (249):
LTF, SERPINB2, KRT14, MT1X, SLPI, S100A9, GAPDH, KRT7, CXCL8, PROM1, GABRP, MT1G, MT1F, S100A8, DEFB1, CXCL5, KRT5, TACSTD2, CRYAB, MT1HL1, MT1H, JMJD6, KRT23, ANXA3, MT1E,
SLC4A4, BBOX1, ANXA1, CSTA, MAL, FOSL2, AOX1, CA2, TIMM22, TCN1, SFRP1, MT2A, PITX3, PTHLH, SCGB2A2, RRAGD, ALOX5AP, S100A12, TNFSF10, OXTR, BCL2A1, GATM, PTGER4, ADAMTS5, IFI27,
KRT19, ARMCX1, MRPS16, KRT15, CXCL6, HSPA2, FGG, GPM6B, DKK1, CRISP3, VTCN1, CLDN10, HSPA1A, ATF3, S100A2, BICC1, G0S2, CD59, TFPI2, S100A7, KRT6A, UGT2B28, IL1RN, PRAME, GLOD4,
EYA2, KRT17, GAS1, ADGRL2, VCAM1, MAGEA3, FMO1, CXCL12, POSTN, NRBF2, CSRP2, DIO1, TOX, SCGB2A1, VNN1, DNMT3A, MUC5AC, MICB, DNAJB9, KCNJ16, SLC1A1, DNAJB1, GRAMD2B, ARMCX6, MS4A3,
GULP1, CXCL1, SGK1, BTG3, MMP7, RAB29, VCAN, RGS4, CEACAM8, FGF1, ARID4A, KLK10, MIA, SERPINB1, EEF1D, STC2, SCGB1D2, GPR137B, PPP1R15A, RND3, PPIF, KLK5, CLEC11A, DEPTOR, HSPA6,
SRPX, PLK2, FLT3, TMEM45A, CMAHP, MYBPC1, PDZK1, ANXA2P2, RUNX3, DDIT3, NEU1, WASF1, FKBP11, SLC12A1, ACSL4, AK4, SAT1, WIPI1, GPX7, FGB, LY6D, LAMC2, ETNK1, PAPPA, VCPKMT,
IFNG, DPYS, BIRC3, FXYD3, NKG7, SPART, ZDHHC6, MAFF, PFKP, RFTN1, ADA, RASGRP1, PFKFB3, DDX21, SERPINE2, ALDH8A1, BTF3P11, MMP8, IGFBP4, ZEB2, KLHL24, TATDN2, BAZ1A, TAF1D, PCOLCE2,
KRT13, NIBAN1, SCEL, MYO1C, SCPEP1, SNCA, PLCB1, CAV2, MME, EGR3, THBS2, IL15, TAGLN2, TSPYL5, SMURF2, SERPINB7, CCDC198, ELF1, VLDLR, GALNT14, FXYD5, PDE4B, F2RL1, PLSCR1, GPI,
PMAIP1, SULT1C2, BCAT1, MYCN, LIN37, LY96, BHMT2, ACP1, GABARAPL1, LZTS3, MXRA7, RIPK2, PI3, EGR1, CITED2, SGCE, CD69, ZBED2, SLC2A10, LBH, UBE2L6, NCALD, DNAJB4, KIN, NPC2,
TM4SF4, IL1RAP, PPP1R16B, H2AC6, ANXA10, MACIR, PSMB8, NT5E, PRPF18, WFDC2, ZNF277, RELB, CX3CL1, NOP10, MFAP3L, COX6B1, PUF60, SAMSN1, SLC31A2, CIB1, POLR2G, IL1R2, GCA, VEGFC

Decreased expression (249):
USP7, MAP7, CEACAM5, TPSAB1, CASP10, CPE, MYH11, DEGS1, EPHB2, FASN, PLA2G2A, EXPH5, HNRNPA3, FOXF1, COLEC12, ACSL5, TM9SF3, AGR2, PCP4, HLA-DQA1, FGFR3, CGA, EIF5A, ATP10B, SCD5,
NELL2, CHKB, DMBT1, KIF5B, DPYSL3, PTK2, SDC2, CLCA1, REG3A, RNF43, SIRT3, CDH17, OLFM1, FRZB, PRUNE2, KRT20, TOX3, TMEM259, SFTPB, TMEM158, DCLK1, LMO3, RXRA, SFTPA2, AKR1C1,
CXCL14, SLC26A2, SFTPC, PRDX2, SEPTIN10, DHRS11, NVL, SERINC5, RNASE1, TENT4A, RGS5, SIDT2, FGFR1, DACH1, GSE1, SLC37A4, CRLF1, ELN, PLN, UGT2B17, GNA11, PRKDC, CPA3, TMPRSS2, TXNIP,
ZBTB38, SELENOP, HMGB3, HELLS, MYO5C, NDNF, DHFR, IARS2, ID1, NOX1, DEFA6, BTBD3, PHACTR2, GPA33, ABHD2, EFNB2, CADM1, CACNA2D2, CEACAM6, CD320, MICAL2, SMARCC2, SCGN, CYP2B6, OLFM4,
FABP1, JAM3, HNRNPR, JCHAIN, STEAP3, IPO9, GSTT1, HIRA, DUOX2, GOLIM4, CD99, CNTNAP2, FZD5, ZBTB20, HGSNAT, CDS1, GSN, WFDC1, MUC2, CLDN3, NEFH, DDHD2, PDLIM3, MFHAS1, NR2F1,
ZMIZ1, ADGRF5, PDIA4, PCSK1, MRTFB, CLCN3, ESRP2, COMP, RAPSN, TMT1A, SRRM1, OPHN1, H2AX, DYNC1LI2, CTSZ, TSPAN8, RASL12, MAZ, NUCKS1, PTP4A2, OGDH, KANK1, STT3A, PTCH1, SRRM2,
RERE, FBLN1, VIL1, CIT, CELP, PCMTD2, ITPR3, PIGR, TGFBI, RAD23B, ENPP1, LPCAT1, DYNLL1, IFRD2, CASP2, SPON1, NMU, TPD52, SEPTIN2, PRRC2A, ADAMDEC1, DEFA5, EXOSC10, CES3, CDC25B,
ALDH3A2, SCD, REEP1, CST3, LGR5, AKR1C2, BARD1, TMEM131, SCARB2, HDC, FOXF2, PSMD11, RHOBTB3, ACAA2, KIF20A, RRM1, REG1B, RTN1, HAUS2, FBXW12, GPM6A, MAP3K5, SLC7A8, TFF3, NKX2-1,
TRIP13, PER3, NMNAT2, TMEM106C, SEMA3C, ATP9A, CD209, RBFOX1, CERK, TOB2, HOXD1, ZBED5, TCF20, KIF1B, BCLAF1, NDRG3, TCF4, PBRM1, DOCK9, TMEM41B, MGAT4B, ZNF721, OAS3, PRKCB, PTPRN2,
RNF186, TENT5A, CD33, TBX3, SRSF4, PTPRD, TOB1, ITGA6, PDE9A, HPCAL1, CEACAM7, PTP4A3, SNRNP40, HEPH, NCOR2, TENM3, ST18, ZC3H4, SLC26A3, PLCB3, SDHA, ATP8B1, ABCB6, APLP2
